# Leflunomide-30 mg/kg in Corn Oil-Rat-Kidney-0.25d

Organism: Rattus norvegicus
Source: Enrichr library DrugMatrix
Set type: genes differentially expressed in rat or human cells and tissues after a compound
Resource: https://ntp.niehs.nih.gov/drugmatrix/

Up-regulated or higher (345):
Cotl1, St3gal6, Timm10, Uqcrh, Cpq, Acsm2, Ppargc1a, Ltap1, Slc29a3, Rps17, Prodh2, Lypla1, Pfdn5, Selenof, Hypk, Hadhb, Tln2, Bola3, Mrpl41, Gpx3, Gnpnat1, Bmal1, Gbe1, Cyb5a, Fuom,
Slc22a1, Defb1, Ces1c, Hccs, Naxe, Scnm1, Aqp7, Tmem223, Tff3, Spns1, Dpm2, Ndufb7, Odc1, Txnip, Fn3k, Wdr12, Echdc1, Ppp1cc, Slc22a12, Hsd17b10, Tmem14c, Tmed7, Ppp1ca, LOC302085, Guk1,
Mrps30, Mrpl21, Pmp22, Taf13, Mcrip2, Nme4, Ciao2a, LOC120101643, Farsb, Mif, Lactb2, Tnfrsf9, Ovca2, Cpt1a, Fundc1, Avpr2, Gabarap, Tnc, Arf5, Mrps7, Larp7, Gstm1, Gsta3, Glyatl2, Tbca, Yipf1,
Xpo1, Pgcka1, Tars1, Adamts1, Dnajc15, Tcf7, Slc25a45, Dao, Calm3, Rpl13a, Ndufv2, Pdzk1ip1, Pdcd6ip, Klc4, Bet1l, Btf3, Crb3, Atp5pb, Hspe1, Maged2, Lamtor1, Selenoh, Ptgds, Dio1, Bsg,
Thnsl2, Cmbl, Pth2r, Id2, Ppfia4, Rnls, L3hypdh, Ppa1, Gldc, Psmb3, Nqo1, Exosc4, Cdkn2c, Dmac1, Txn1, Dph3, Tpt1, Cltrn, Sctr, Pacsin2, Hsd11b2, Kdelr2, Sec22a, Bcas2, Zfp746,
Dram2, Tmem185a, Psmb10, Haao, Pdcd6, Kdelr1, Ninj1, Ywhah, Gnmt, Arl8a, Thap4, Fbxo9, Mpst, Cib1, Hoga1, Tent4b, Immt, Gss, Amfr, Pabir1, Mrpl9, Tgoln2, Yipf5, Mpdz, Arid2,
Nubp1, Gstt1, Mrps25, Itpa, Slc16a1, Mrpl32, Tmcc2, Psma6, Slc25a33, Uqcc2, Scoc, Macrod1, Aadat, Ndufb5, Inmt, Timm21, Yrdc, Atp5po, Trappc6a, Psme2, Rps10, Vamp2, Papss1, Gstp1, C1qbp,
Sap130, Ndrg1, Erlin1, Bach1, Acadl, Fxyd2, Gclm, Anxa1, Cryz, Psma2, Pbld1, Ndufaf3, Anp32a, Ptpn23, Clpx, Stmp1, Rhoc, Rpl39, Mccc1, Tnfsf12, Snrnp27, Eef1b2, Vps29, Tmlhe, Nfib,
Wfdc2, Ndufa3, Ppp1r1b, Tst, Enpep, Luc7l2, Auh, Sub1, Atp5f1c, Cyb5b, Gsta2, Cox7a2l, G6pc1, Hikeshi, Dpys, Higd2a, Acyp1, Swi5, Cndp1, Prdx2, Cox14, Ivd, Cyp1a1, Ssna1, G0s2,
Calml4, Slc3a2, Dpp7, Agxt2, Ndufb8, Hpn, Rarres2, Ndufa5, Decr1, Retreg1, Folr1, Setd3, Dgkg, Abhd17c, Washc3, Bri3, Snrpel1, Apcs, Tmem50a, Nipsnap1, Numa1, Cpeb4, Ugdh, Chmp6, Rab11a,
Grhpr, Igfbp2, Pnrc1, Acadvl, Timm23, Ctsh, Dnaja2, Urod, Pacc1, Nedd8, Pkd2, Mepce, Khk, Plaat3, Eln, Rpl35a, Paf1, Cox7b, Abca2, Jade1, Lyz2, Stmn1, Prp2, Gstt3, Trpm7,
Atp6v1f, Cbr4, Iah1, Ethe1, Rbis, Rdh5, Dcn, Idh3g, Tmem205, Psmd6, Col14a1, Fth1, Rpsa, Psmb4, Eif4a1, Atp5mc2, Dohh, Pfdn1, Kcna2, Aspa, Tmem252, Nudt7, Slc9a3, Bckdhb, Ncbp1,
Crym, Cyp2c11, Atp5mc1, Mlycd, Lage3, Mrpl42, Psph, Slc25a4, Pitpnb, Akap4, Apoo, Gchfr, Clns1a, Cela1, Ibsp, Mrpl53, Cdo1, Grpel1, Lamtor2, Creg1, Sft2d1, Bgn, Rbp1, Suclg1, Mpc1,
Cox5a, Ssb, Prdx4, Ndufs2, Acsl4, Tmem11, Fos, Dusp7, Rps8, Rpl32, Sult1c2a, Ubl3, Shmt2, Nme2, Atp5f1a, Atp6v0b, Hadh, Commd8, Cdk20

Down-regulated or lower (255):
Eif5b-ps1, Acadm, Wdfy1, Hmga2, Cxxc5, Anp32e, Cxcl16, Sparc, Mtmr6, Fhl1, Efr3a, Pgk1, S100a1, Tacr1, Rnf5, Copa, Tprg1l, Hspa5, Tardbp, Prph, Ltbp4, Oxa1l, Slc7a12, Msl2, Rbbp7,
Eps8l2, Podxl, Eif3g, Pon2, Irf9, Prickle1, Psma4, Csde1, Ahcy, Srsf5, Ctbp1, Crat, Nlgn2, Pccb, Npc2, Tsc22d4, Rps20, Krt7, Plcg1, Dhrs11, Fam107a, Slc25a30, Ldha, Pck1, Pmpca,
Dst, Chd1l, Tpm4, Abi1, Agpat1, Wbp2, Dstn, Hk1, Sostdc1, Esd, Grn, Ndel1, Wdr18, Klk1b3, Ivns1abp, Retsat, Glb1, Rps19, Rab29, Akr1a1, RT1-Da, Hmgn1, Rpl23, Gucy1b2, Osgin1,
Wdr83os, Atp6v1a, Tagln2, Ndufs7, Tomm22, Il33, Imp3, Atrnl1, Rere, Slc3a1, Snx3, Kifc1, Sdhb, Sumo3, Pgam1, Adprs, Vps51, Cycs, Thada, Ubxn6, Rnf7, Cd74, Glul, Rpl10, Chd8,
Rida, Smagp, Fkbp1a, Araf, Perp, Sf3b2, Cops9, Sec24b, Wdr13, Pecr, Ren, P4hb, Rmnd5a, Sptbn1, Mgat4b, Maf1, Acss2, Ggh, Cisd1, Fmo3, Ldhal1, Tmed2, Plpp3, Ndfip1, Snw1,
Gatm, Tcp1, Micos10, Pyroxd2, Rps15, Mrfap1, Serp1, Cox18, RGD1564906, Son, Fam111a, Mpp1, Mrps5, Nit2, Clp1, Tsen34, Atp5mc3, Laptm4b, RGD1561181, Myadm, Snx6, Vdac3, Eif4g2, Mxd4, Egf,
Anpep, Cops6, Herpud1, Tsc22d1, Smtnl2, Rnf10, Mtarc2, Lrp2, Irf2bpl, Comt, Pts, Samm50, Dab2ip, Hao2, Sypl1, Slc4a4, Ephx2, Tmem167b, Col4a5, Itm2c, Atp6ap2, Coa5, Napg, Psmd5, Cdv3l1,
Cct2, Hspa8, Creld2, Igfbp5, Myh9, Gk, Adora3, Upb1, Cltc, Sert1, Popdc2, Nit1, Ptpa, Etnk1, Calb1, Sft2d2, Raly, Acy1, Shb, Glod5, Sdcbp, Ptcd3, Rpl12, Slc25a10, Marchf6,
Rnf128, Golga5, Cd63, Epcam, Zfp36l2, Larp4b, Emc10, Acox1, Msrb1, Vdac2, LOC685548, Rad23b, Ppfibp1, Fam98a, Get4, Rps11, Fam120a, Atp2b1, Pcbp1, Atp6v1c1, Iars1, Spp2, Prkag1, Psma5, Alx1,
C17h6orf62-ps1, Rbm39, Eif5, Phb2, Slc25a52, Atp1b1, Tceal9, Mgll, Sar1b, Slc38a2, Cdh1, Umod, Canx, Ddx6, Pdia3, Snx5, Stard7, Wdr77, C13h1orf115, Smim7, Rfk, Smndc1, Slc37a4, Btbd1, Nnt,
Cert1, Hpgd, Bnip3l, Lamp1, Ip6k1
